Organism: Rattus norvegicus
Source: Enrichr library DrugMatrix
Set type: genes differentially expressed in rat or human cells and tissues after a compound
Resource: https://ntp.niehs.nih.gov/drugmatrix/

Up-regulated or higher (297):
A2m, Aacs, Abcb11, Abcc2, Abcc3, Acp2, Acsl3, Acsl4, Acss2, Akap4, Alas1, Alx1, Anapc15, Anapc5, Anp32e, Ap2m1, Apoa1, Arhgap11a, Atp6ap2, Atp6v0b, Bkgd, Bnip3l, Bola1, C5h1orf210, Calm2,
Cbx5, Ccdc47, Ccna2, Cd14, Cd302, Cdc42, Cdca8, Cdh1, Cdh17, Cdk1, Cdkn2c, Cenpt, CES5, Clu, Col18a1, Cope, Cops4, Copz1, Cox19, Cpn1, Cpt1a, Ctsl, Cuta, Cxcl9, Cyb5a,
Cyp1a1, Cyp1a2, Cyp2a2, Cyp2c11, Cyp2c6, Cyp3a18, Cyp3a23-3a1, Dctpp1, Ddc, Dek, Dhrs3, Dnajc9, Dpagt1, Dph3, Dram2, Dusp11, Ebp, Ebpl, Eif2s1, Eif4ebp1, Elovl1, Emc3, Ephx1, Esd, Ethe1,
F5, Fabp2, Fabp7, Fads1, Fasn, Fbxo9, Fcgrt, Fdft1, Fkbp11, Ftcd, Furin, Gabarap, Gadd45a, Gamt, Gda, Glyatl2, Gmppa, Gnb1, Gnpnat1, Grpel1, Gsr, Gsta2, Gstm1, Gstt3, Guk1,
H2ax, Haao, Hacl1, Hadh, Haus4, Hmgb2, Hmgcr, Hmgn1, Hmgn3, Hprt1, Hsd17b7, HSD3B, Hspa8, Hspe1, Icam1, Idi1, Igfbp2, Inmt, Insig2, Irak1, Isyna1, Kdelr2, Kifc1, Lamp1, Lamtor1,
Lig1, LOC685548, Lrpprc, Lsm8, Lsr, Lss, Macroh2a1, Mal2, Manba, Manf, Marchf6, Mbd3, Mbl1, Micos10, Mki67, Mlec, Mpnd, Mrfap1, Mrnip, Mrpl14, Mrpl17, Mrpl53, Mrps25, Mrps27, Mrps7,
Msmo1, Mvd, Mvk, Myd88, Myh9, Naxd, Ncln, Ndufa3, Ndufa5, Ndufb11, Nedd4, Nedd8, Nherf1, Ninj1, Nme2, Nomo1, Nsdhl, Nupr1, Nxt1, Oas1k, Osbpl9, Osgin1, P4hb, Pabir1, Pacc1,
Hnf1a, Pcbp1, Pdcd6ip, Pdia3, Pfdn1, Pfkfb1, Pgam1, Pmvk, Pnpla2, Ppp1ca, Ppp4r3a, Prc1, Prdx4, Prp2, Psma4, Psma5, Psma6, Psmb3, Psmb7, Psmb9, Psmc2, Psmc4, Psmd13, Psmd3, Psmd4,
Psmd6, Psme2, Pttg1ip, Rab11a, Rab5if, Ran, Rbbp7, Rbis, Rbm25l1, Rdh11, Reep6, Rexo2, RGD1564906, RGD1565157, Rnf10, Rnf139, Rpl18, Rpl23, Rpl6, Rps10, Rps17, Rps19, Rps20, Rpsa, Rrm1,
Sar1b, Sc5d, Sdf2l1, Sec11a, Selenof, Serp1, Serpina10, Shfl, Slc22a1, Slc22a18, Slc39a4, Slc7a7, Smim14, Snrpel1, Snx3, Sod1, Spc24, Spc25, Spcs3, Sptbn1, Sqle, Srm, Ssr1, Ssr2, St3gal6,
Stbd1, Stmn1, Sub1, Sult1b1, Swi5, Tap1, Tarbp2, Tbca, Timm13, Tm9sf2, Tmed10, Tmed9, Tmem176a, Tmem205, Tmem248, Tmem254, Tmem53, Tmem97, Tmpo, Tmt1a, Tprg1l, Tpsb2, Tram1, Trappc1, Tsku,
Ttc1, Tuba1b, Tubb4b, Tubb5, Ube2b, Ubl3, Ubl4a, Ubqln1, Ugdh, UGT1A6, Ugt2b15, Upb1, Urah, Use1, Usp5, Vkorc1, Vps25, Vps29, Wbp2, Yipf5, Ywhah, Zwint

Down-regulated or lower (303):
Aadac, Aadat, Abat, Abca8a, Acaa2, Acadm, Acox1, Acsl1, Acsm2, Adh1c, Adipor2, Adora3, Adtrp, Agpat2, Ahcy, Akr1c14, Akr1d1, Akr7a3, Alb, Alcam, Aldh3a2, Aldh6a1, Amacr, Ammecr1l, Ang,
Apcs, Apoa2, Apoc1, Arhgef19, Asic3, Tat, Atp5f1a, Atp5f1c, Atp5mc1, Atp5mc3, Atp5mf, Atp5pb, Atp5po, Avpr1a, Azgp1, Baat, Bckdhb, C3, C4bpa, C4bpb, Ca3, Ca5a, Canx, Capn15, Carhsp1,
Cavin3, Cd1d1, Cdc50a, Cdo1, Cebpa, Cela1, Ces1c, Ces1e, Cfi, Chka, Chst10, Cisd3, Cmbl, Cmpk1, Comt, Copb2, Cox7b, Cp, Cpb2, Cpq, Crot, Csad, Csrp1, Cth, Ctsc,
Cxcl12, Cxxc5, Cycs, Cyp2e1, Cyp4f6, Cyp51, Cyp7a1, Dapk1, Decr1, Dgat2, Dhrs1, Dhtkd1, Dio1, Dmgdh, Uox, Dpyd, Dpys, Dstn, Dusp2, Dynlt3, Echs1, Eci3, Eef1b2, Eef2, Ehhadh,
Enpep, Ephx2, Etfb, F10, Faap24, Fabp1, Fah, Fahd1, Fbp1, Fetub, Fgb, Fmo1, Fth1, G0s2, G6pc1, Gbe1, Gc, Gckr, Gdi2, Ghdc, Gjb1, Gk, Gldc, Glod5, Gls2,
Glul, Gne, Gnmt, Gsta3, Hal, Hao2, Hhex, Hibadh, Hmga2, Hmgcs1, Hoga1, Hp, Hrg, Hsbp1, Hsd17b2, Hsd17b6, Hsd3b7, Hspa5, Iah1, Ibsp, Id2, Inhbe, Isca2, Itih3, Itih4,
Katnbl1, Kcna2, Khk, Pnp, Kmo, Kynu, Lamp2, Lcat, Ldha, Ldhal1, Lipc, Lman1, LOC120101643, LOC302085, Lypla1, Macrod1, Map2k5, Mcee, Mgat3, Mgat4b, Mgmt, Mgst1, Mlycd, Mpc1, Mrpl15,
Mrps5, Msrb1, Mtarc1, Mtarc2, Mtch2, Mxd4, Ndufb10, Ndufs7, Nfe2l2, Nipsnap1, Nit2, Nlgn2, Nlrp6, Notch2, Nptxr, Nqo1, Nrep, Nudt4, Nudt7, Oaf, Orm1, Otc, Pah, Papss2, Pbld1,
Pck1, Pdia4, Pecr, Pemt, Perp, Pgap6, Phb2, Pigr, Pkdcc, Pklr, Plbd1, Plg, Plk2, Plpp3, Pc, Popdc2, Ppa1, Ppp1r3c, Prdx1, Prodh1, Prodh2, Psmg1, Pts, Pxmp2, Pyroxd2,
Qprt, Rab17, Rab29, Rcl1, Rdh16, Retsat, Rhog, Rida, Rnase4, Rnaset2, Rpl10, Rpl10a, Rpl12, Rpl29, Rpl32, Rps11, Rps15, Rps3a, Rps6, Rps8, RT1-Da, Scp2, Sdc2, Sdhb, Sdhd,
Selenbp1, Selenop, Selenow, Sephs2, Serpina11, Serpina3c, Serpina3m, Serpina3n, Serpind1, Sert1, Shmt2, Skic8, Slc10a1, Slc19a2, Slc25a20, Slc25a25, Slc25a30, Slc27a2, Slc2a2, Slc37a4, Slc38a2, Slco2b1, Slpi, Smad5, Smpd1,
Spp2, Srd5a1, Srsf11, Stac3, Stmp1, Sult1a1, SULT1C1, Sult1e1, Sult2a1, Tacr1, Tars1, Tm4sf4, Tmed7, Tmem150a, Tnfrsf9, Tpt1, Tsc22d1, Tspan12, Tst, Txn1, Ugp2, Uqcrh, Vegfa, Vps51, Vtn,
Wfdc2, Zfand6, Znrf1

Gene set: Clotrimazole-178 mg/kg in Corn Oil-Rat-Liver-1d
